Silenced gene: ZNF100
Species: Homo sapiens
Database: CM4AI KOLF21J CRISPRi Gene Perturbation Atlas, Harmonizome

Up-regulated genes (237):
CCDC190, CFAP47, EBF2, GJA5, CEACAM6, ZNF597, DUSP10, GNLY, NSG1, GARIN1A, PATE2, ABI3, BEX4, TIMM9, OVCH1, CACNG3, GTF2E1, OOSP3, FAM167B, SERPIND1, NAT2, ACE2, ABCB11, DKK2, FOSB,
DOK2, ASIC3, FIMP1, SPDEF, INSYN1, KGD4, SERPINB7, DGKK, KRTAP5-11, MEIG1, NMBR, CSDC2, SNX17, POTEF, TBX19, TMEM233, TUBA3E, RTN4RL1, TNNI3, IL5RA, PRODH, MYH13, GIPC3, CENPW, SLC14A1,
SPINK9, B3GALT2, ZNF414, CAMK4, UROC1, KCNJ8, MAP3K7, SH3BP5L, TNNI2, CDKN2A, CCDC42, FSIP1, ALG10B, CAPN11, DLX4, LOC114841035, TMEM50B, MYH3, CARD9, SPATA32, REC114, TEX19, TMEM92, COPZ2, SNX12,
ZNF311, NOD2, OAF, SCAMP3, ADRA1B, URAD, ABTB1, TRPV5, SLC25A39, PARP15, BDKRB2, PCDHB13, SRBD1, ASB4, ABCG5, AIRE, AJM1, AMIGO3, PSKH2, KY, C1orf35, DRC1, NEU4, LY9, LTA4H,
GJD3, CENPU, ACKR2, MED14, MYH1, C17orf78, PBX1, CACNA2D4, AMH, PRAP1, MMP10, TGM4, NUGGC, TAS1R1, DRC5, SLC6A16, SCGN, GPBAR1, RAB44, SLC39A2, KCNRG, DAPP1, ZNF776, TSPAN19, PEAK3,
PRB1, NGB, CIART, HLX, PTGDS, SLC28A1, WAS, SH2D1B, EBLN1, AURKB, SYTL5, GDF6, ARID5B, VWA3A, DPEP3, R3HCC1, CASQ1, LOC124902436, PSD3, SPTB, IBSP, CCDC27, CRX, VSIG10L2, POU4F3,
GPAT2, ZNF678, PIGN, RTBDN, MCPH1, NRSN1, SHH, INHBB, NR1I2, PDE6A, PIGP, KLK5, ACTR8, ARL13A, NOS1AP, FAM151A, AGBL4, BBS4, PSD2, RPRML, NLRC3, MUC17, C19orf84, TMEM151B, C1D,
SLC22A25, ABL1, ZNF503, TRMT2A, TDP2, ANLN, UTF1, RAG1, AXDND1, TMEM151A, NGDN, FERRY3, MAGEB2, TDRD6, BSND, ART1, C1QL2, UCHL1, CD274, SBSN, LY6S, GALNT2, CXCL16, LHFPL6, PAPOLB,
CEACAM8, LY96, ABCC3, ADAM2, ERI3, LHX8, ACR, EXOC4, FARP2, RRP7A, BRINP1, PTPN9, DMRT1, NIPAL4, EDN3, SPDYA, ERVFRD-1, RUFY4, TECTB, OMG, LRRC3C, CD300LG, ERFE, FGF4, NIM1K,
GOLGA6B, E2F6, RNF227, DIS3L, MCEE, TPPP3, ECM1, PCDHGA4, COPS7B, GRAPL, SPATA31A1, ACOT12
